Gene set: LJP005 MCF7 24H-pelitinib-10
Species: Homo sapiens
Database: Enrichr library LINCS L1000 Chem Pert
Set type: genes differentially expressed after treatment with a drug or compound
Resource: https://clue.io/

Up-regulated or higher (84):
- AAK1 (AP2 associated kinase 1)
- ABHD4 (abhydrolase domain containing 4, N-acyl phospholipase B)
- ALDOC (aldolase, fructose-bisphosphate C)
- ASNS (asparagine synthetase (glutamine-hydrolyzing))
- ATF4 (activating transcription factor 4)
- CALCOCO2 (calcium binding and coiled-coil domain 2)
- CBS (cystathionine beta-synthase)
- CDCP1 (CUB domain containing protein 1)
- CDK5RAP3 (CDK5 regulatory subunit associated protein 3)
- CHAC1 (ChaC glutathione specific gamma-glutamylcyclotransferase 1)
- CLEC11A (C-type lectin domain containing 11A)
- DDIT3 (DNA damage inducible transcript 3)
- DDIT4 (DNA damage inducible transcript 4)
- DHCR7 (7-dehydrocholesterol reductase)
- DNAJB1 (DnaJ heat shock protein family (Hsp40) member B1)
- DUSP1 (dual specificity phosphatase 1)
- DUSP3 (dual specificity phosphatase 3)
- EMP3 (epithelial membrane protein 3 (MAM blood group))
- EPHX1 (epoxide hydrolase 1)
- FADS1 (fatty acid desaturase 1)
- FAM117A (family with sequence similarity 117 member A)
- FOLR1 (folate receptor alpha)
- FOSL1 (FOS like 1, AP-1 transcription factor subunit)
- FXR1 (FMR1 autosomal homolog 1)
- GADD45A (growth arrest and DNA damage inducible alpha)
- GAS6 (growth arrest specific 6)
- GNPDA1 (glucosamine-6-phosphate deaminase 1)
- GOLGA8H (golgin A8 family member H)
- GREM1 (gremlin 1, DAN family BMP antagonist)
- H1-0 (H1.0 linker histone)
- HMGCS1 (3-hydroxy-3-methylglutaryl-CoA synthase 1)
- HMOX1 (heme oxygenase 1)
- HOMER3 (homer scaffold protein 3)
- HOOK2 (hook microtubule tethering protein 2)
- HOXC10 (homeobox C10)
- HTATIP2 (HIV-1 Tat interactive protein 2)
- INSIG1 (insulin induced gene 1)
- KDM2A (lysine demethylase 2A)
- LDLR (low density lipoprotein receptor)
- LOC399491
- MAP1LC3B (microtubule associated protein 1 light chain 3 beta)
- MICB (MHC class I polypeptide-related sequence B)
- MT1F (metallothionein 1F)
- NEU1 (neuraminidase 1)
- NMRK1 (nicotinamide riboside kinase 1)
- NPC1 (NPC intracellular cholesterol transporter 1)
- NPC2 (NPC intracellular cholesterol transporter 2)
- NPIPA1 (nuclear pore complex interacting protein family member A1)
- NPTX2 (neuronal pentraxin 2)
- NUPR1 (nuclear protein 1, transcriptional regulator)
- OLFML3 (olfactomedin like 3)
- P4HA2 (prolyl 4-hydroxylase subunit alpha 2)
- PDZK1IP1 (PDZK1 interacting protein 1)
- PHF1 (PHD finger protein 1)
- PHGDH (phosphoglycerate dehydrogenase)
- PKD1P1 (polycystin 1, transient receptor potential channel interacting pseudogene 1)
- PSAT1 (phosphoserine aminotransferase 1)
- QPRT (quinolinate phosphoribosyltransferase)
- RAB29 (RAB29, member RAS oncogene family)
- RAD9A (RAD9 checkpoint clamp component A)
- RBKS (ribokinase)
- RELB (RELB proto-oncogene, NF-kB subunit)
- RRAGD (Ras related GTP binding D)
- RYBP (RING1 and YY1 binding protein)
- SAT1 (spermidine/spermine N1-acetyltransferase 1)
- SCD (stearoyl-CoA desaturase)
- SERPINH1 (serpin family H member 1)
- SFN (stratifin)
- SLC3A2 (solute carrier family 3 member 2)
- SLC7A11 (solute carrier family 7 member 11)
- SNX11 (sorting nexin 11)
- SPINT2 (serine peptidase inhibitor, Kunitz type 2)
- SQLE (squalene epoxidase)
- STXBP1 (syntaxin binding protein 1)
- TGFA (transforming growth factor alpha)
- TMEM45A (transmembrane protein 45A)
- TPP1 (tripeptidyl peptidase 1)
- TPST2 (tyrosylprotein sulfotransferase 2)
- TSC22D3 (TSC22 domain family member 3)
- UAP1L1 (UDP-N-acetylglucosamine pyrophosphorylase 1 like 1)
- VEGFA (vascular endothelial growth factor A)
- XPOT (exportin for tRNA)
- YARS1 (tyrosyl-tRNA synthetase 1)
- ZNF292 (zinc finger protein 292)

Down-regulated or lower (154):
GINS1, GATA3, PRKAR2B, MRTFB, CENPU, MGP, CHIT1, TCF4, MYCBP, NET1, NUSAP1, PLN, MYB, ZNF185, NAT1, NR2F1, PLAGL1, MLPH, MMP10, EGR3, NR2F2, ESR1, PCLAF, PRKCD, LAMA4,
DMAC2L, SPP1, CDC25A, ERBB3, GJA1, GINS2, EPB41L2, PDZRN3, ASPH, PTGER4, OGN, TBC1D9, DHFR, PFKFB3, INPP4B, GPRC5A, AKAP12, MAL, APOD, DNAJC12, B4GALT5, TFF1, CELSR1, GFRA1, TCN1,
ELOVL2, RNASE4, MTHFD1, SETBP1, TMSB15A, SELENOP, MAD2L1, SPDEF, THBS1, ATP1B1, SYNE2, AKR1C3, MREG, GREB1, KRT7, PLA2G2A, RBM3, PLAT, MRPL15, LOXL1, PBK, AGR2, GLUD1, GSTM3, ZWINT,
MAOB, NEBL, RRM2, NRIP1, MARCKS, LRIG1, WFDC2, COL4A6, TOP2A, STMN1, AMIGO2, MET, BASP1, RBPMS, UGCG, RAB31, PYGL, LRRC17, MCM4, C3, TGFBR3, SCGB2A2, DCPH1, TSPAN13, CDK2,
UPK1B, TFAP2A, RBP4, IRS1, ADCY1, DUSP4, MEIS2, NEDD9, PRDX3, C7, SCUBE2, TFPI2, PRSS23, MANSC1, CIRBP, FBN2, TUBA1A, FOXA1, RHOB, SOX4, IGFBP5, UGDH, GAS1, DTL, MSH6,
SERPINA3, CAMK2N1, EVL, ARHGDIB, ADH1B, PBX1, CA12, SCCPDH, TMX1, CCNA2, FBP1, PDLIM3, HES1, NMT2, AZGP1, BAMBI, LTF, OLFM4, CYB5A, PAICS, CD24, PSD3, CDK1, GPD1L, CCNE2,
TMEM47, CAV1, TYMS, MARCKSL1
